Organism: Homo sapiens
Source: Enrichr library LINCS L1000 Chem Pert Consensus Sigs
Set type: genes differentially expressed after treatment with a drug or compound
Resource: https://maayanlab.cloud/sigcom-lincs/#/Download

Up-regulated or higher (247):
ACAT2 ACSL1 ACTN1 ADAMTS3 ALDH1A2 ALOX5AP AMD1 AMPD3 ANXA3 ANXA6 ARHGDIB ARL5A ARPC1B ASCL1 ASRGL1 ATP2C2 AUTS2 AZU1 BAG2 BARD1 BCHE BCL2A1 C5AR1 CACNA1D CAPRIN1
CCDC181 CCDC81 CCL19 CCL20 CCNA2 CCND2 CD14 CDC123 CDC20 CDC42EP4 CDH3 CDS1 CEACAM8 CFAP298 CFLAR CHD7 CHD9 CKB CLEC11A COL4A5 COL4A6 CORO1A CSE1L CTPS1 CTSC
CTSG CYBB DACH1 DES DIXDC1 DLAT DNALI1 EIF4G1 ELANE EMC8 EMILIN1 EMX2 ENDOG EPHB2 ESRP2 FADS2 FAM107A FASN FASTKD2 FCN1 FEN1 FERMT1 FERMT2 FHOD1 FKBP5
FXYD6 GALNT14 GALNT6 GATA3 GINS2 GOLM1 GPHN GPM6B GRWD1 GSDME GUCY1A1 GUCY1B1 GYG1 HAUS4 HIPK3 HNRNPAB HNRNPF HOXA10 HOXA11 HSPA14 HSPA4L ID3 IDH2 IFRD2 JPT1
KCND3 KCTD12 KIF14 KLHL23 KPNA3 LGALS1 LGALS9 LILRA2 LIMCH1 LMO2 LMO4 LRIG1 LTF LYZ MAPKAPK3 MAPKAPK5 MCM10 MCM2 MCM7 MEIS2 MGP MLC1 MMP9 MNAT1 MNDA
MPO MRPL12 MRPL3 MS4A3 MSMB MSX1 MUC16 MYBPC1 MYH11 NAA15 NCAM1 NCF2 NDN NEBL NETO2 NFATC3 NFKBIA NIP7 NKX3-1 NME4 NOP16 NR2F2 NUSAP1 OGFOD1 OLFM4
ORM1 OXA1L P2RX5 PA2G4 PAK1 PALMD PBX1 PBX3 PCNA PDE8B PDLIM3 PDSS1 PEG3 PGAM1 PKIG PLAUR PLEK PLN PLTP PODXL PPM1H PRG2 PRKCD PRMT1 PROM1
PRRX1 PRTN3 PTCH1 PTPN6 PTPRN2 PUDP RAN RANBP1 RASSF2 RBM38 RBP1 RHOB RNASE2 RNASE3 ROBO1 RORA RPP38 RRAD S100A9 SACS SEPHS1 SERBP1 SERPINA1 SERPINA3 SLA
SLC15A2 SLC2A3 SLC35F2 SLC44A4 SLC5A6 SLC7A7 SMC2 SMPX SNRPB SNRPD1 SOBP SORD SORL1 SPA17 SPAG1 SPARC SPRED2 SRSF1 SRSF7 STXBP2 SVIL TEAD4 TIGAR TIMM13 TIMM17B
TMEM231 TNFAIP3 TNFAIP8 TPBG TPM4 TRIP13 TSEN2 TSPYL5 TUBB4B TYMS UBE2G2 UCK2 UMPS USP13 WDR12 WT1 XAF1 YME1L1 YWHAB ZBTB16 ZNF586 ZYX

Down-regulated or lower (239):
ABCC1, ABHD4, ACADVL, ADIRF, AGPAT1, AHR, AKR1C1, AKR1C2, AKR1C3, AKR7A3, AMIGO2, ANXA1, AQP1, AREG, ARID4B, ARMCX6, ASNS, ASS1, ATF3, ATF4, BAMBI, BNIP3L, BRD8, BTN3A3, CA2,
CAV1, CBLB, CBS, CCDC28A, CCDC92, CCNG2, CD36, CD52, CD55, CDIPT, CDK2AP2, CDKN1C, CEMIP, CHAC1, CHIC2, CLCN3, CLDND1, CLEC2B, COX7A2, COXFA4, CPE, CTH, CTSA, CTSD, CUL4B,
CUTA, CYB5A, CYB5R1, CYP17A1, DDIT3, DDIT4, DEPP1, DNAJA3, DNAJB2, DNAJB4, DNAJC12, DNAJC6, DOCK9, DPM3, EGR1, EHD2, EIF1, EIF4A2, ELOB, ENPP1, EPHA2, EPS8, ERLIN2, EVI2A, EXT1,
EZR, FABP4, FADS3, FAM13A, FAM8A1, FBXL12, FN1, FOXO4, FST, FTH1, GADD45A, GAS6, GBP2, GCC2, GDF15, GDPD3, GGCX, GJA1, GLA, GNAI1, GNG11, GRN, GSTM3, GULP1, HBP1,
HDAC5, HECA, HOXD1, HSD17B11, HSD17B2, HSPA13, HSPA6, HTRA1, ID1, IFI6, IFRD1, IL10RA, INHBB, INHBE, IRS2, ITGA3, ITM2B, JCHAIN, KLHDC2, KRT14, KRT15, KRT5, L1CAM, LAPTM4A, LGALS4,
LMBRD1, LPIN1, LPIN2, LY96, MAL, MAMLD1, MAP1LC3B, MAPK8IP3, MBNL2, MBOAT7, MDFIC, MET, MFGE8, MKNK1, MME, MOSPD1, MT1F, MT1X, MXI1, NBR1, NCOA2, NDRG1, NDUFB1, NEDD9, NET1,
NEU1, NMRK1, NPC1, OGT, OLFML2A, OPN3, ORAI3, OSBPL3, P3H2, PBXIP1, PCK1, PDCD4, PDZK1IP1, PEG10, PELI1, PHLDA2, PLAAT3, PLD3, PLEKHM1, PLIN1, PLS3, PMAIP1, PPARG, PPL, PPP1R3C,
PRAF2, PSAP, PSAT1, PTN, PYCARD, RABAC1, RAP2B, RAPGEF2, RNF10, RNF103, RNF5, RPS27L, RTN3, S100A10, SARAF, SERINC1, SERPINB9, SERPINE2, SERPINI1, SHMT2, SLC35E2B, SLC38A1, SLC38A2, SOX10, SPAG9,
SPINK1, SPINK2, SQSTM1, SSR4, SST, STC2, STX7, SUPV3L1, SV2B, TES, TFPI, TFPI2, TIPARP, TJAP1, TKTL1, TM4SF4, TM7SF2, TMEM140, TMEM14A, TMEM50A, TMEM59, TOB1, TPP1, TSC22D3, TSPAN13,
TUBB2A, TUFT1, TXNIP, UBB, UBE3B, UPP1, USO1, VEGFC, VSNL1, WDR26, XYLT1, YPEL5, ZMYM2, ZNF395

Gene list: Hydroxychloroquine
